Gene set: STOCK1N-35696-6577
Species: Homo sapiens
Database: Harmonizome dataset CMAP Signatures of Differentially Expressed Genes for Small Molecules
Set type: small molecule perturbation
Association: gene-small molecule associations by differential expression of gene following small molecule perturbation
Measurement: gene expression by microarray

Increased expression (99):
RNF126P1, AEN, ETV5, SND1-IT1, ZNF8, ZKSCAN5, DDIT3, DNAJB4, PAPOLA, CDKN1A, TAF9B, ARFRP1, LAMP1, SLC7A1, LPP, DNAJB1, SUGP1, CFAP410, ACVR1B, SIRT3, WNK1, PIDD1, MAFF, FOSL1, P4HA2,
CALM1, DLX2, COL5A1, STK11, DCAF4, FAS, SMURF1, SLC7A11, LRRC37A3, BAX, SECTM1, MC1R, SCN1B, IP6K2, SLC9D1, FDXR, CASP3, DNAJB9, HSPA6, HSPH1, AP1S1, ZNF473, ZNF79, PTP4A1, CYP1A1,
DUSP13B, GLP1R, ATF3, NFKB2, TXNIP, ZNF277, PPP3R1, NYNRIN, TNFRSF10B, TIGAR, GAD1, LIF, PPP4R3A, PRKAA1, MDM2, DTNA, CSRP2, FAM120C, STOM, ST3GAL5, SESN1, RNF19B, MARK4, ATP8B2, KRT17,
STX1A, ICOSLG, ARVCF, CYP1B1, JUN, MBD3, AURKA, DDIT4, ACADS, DDR1-DT, ARIH2, CYRIB, HOXC10, EGR1, CEMIP2, CRYBG3, CYFIP2, BTG2, BMP4, CD302, GADD45A, ALDH1A3, CORT, TIPARP

Decreased expression (99):
- IL36G (interleukin 36 gamma)
- BATF (basic leucine zipper ATF-like transcription factor)
- KCNS3 (potassium voltage-gated channel modifier subfamily S member 3)
- CHEK2 (checkpoint kinase 2)
- F3 (coagulation factor III, tissue factor)
- ACTR8 (actin related protein 8)
- PP14571
- LINC00115 (long independently transcribed non-coding RNA 115)
- ABCC4 (ATP binding cassette subfamily C member 4 (PEL blood group))
- FBXL7 (F-box and leucine rich repeat protein 7)
- CADPS2 (calcium dependent secretion activator 2)
- GATA4 (GATA binding protein 4)
- POLR2J2 (RNA polymerase II subunit J2)
- EVPL (envoplakin)
- CEP72 (centrosomal protein 72)
- SLC35A5 (solute carrier family 35 member A5)
- H2AC15 (H2A clustered histone 15)
- CNNM4 (cyclin and CBS domain divalent metal cation transport mediator 4)
- H3C10 (H3 clustered histone 10)
- GNA13 (G protein subunit alpha 13)
- NCS1 (neuronal calcium sensor 1)
- ZHX2 (zinc fingers and homeoboxes 2)
- FAM30A (family with sequence similarity 30 member A)
- DCLRE1A (DNA cross-link repair 1A)
- H2AC17 (H2A clustered histone 17)
- BAK1 (BCL2 antagonist/killer 1)
- MAB21L4 (mab-21 like 4)
- WDR91 (WD repeat domain 91)
- LCP1 (lymphocyte cytosolic protein 1)
- POLL (DNA polymerase lambda)
- PUS7L (pseudouridine synthase 7 like)
- OPA3 (outer mitochondrial membrane lipid metabolism regulator OPA3)
- IRF2BP1 (interferon regulatory factor 2 binding protein 1)
- E2F8 (E2F transcription factor 8)
- GTPBP3 (GTP binding protein 3, mitochondrial)
- BRIP1 (BRCA1 interacting DNA helicase 1)
- ARHGEF17 (Rho guanine nucleotide exchange factor 17)
- LYPD1 (LY6/PLAUR domain containing 1)
- H4C4 (H4 clustered histone 4)
- DHRS3 (dehydrogenase/reductase 3)
- KCNN2 (potassium calcium-activated channel subfamily N member 2)
- LONP2 (lon peptidase 2, peroxisomal)
- HIRIP3 (HIRA interacting protein 3)
- GDAP1 (ganglioside induced differentiation associated protein 1)
- ZNF747 (zinc finger protein 747)
- CYP2R1 (cytochrome P450 family 2 subfamily R member 1)
- ABCA7 (ATP binding cassette subfamily A member 7)
- SPINK5 (serine peptidase inhibitor Kazal type 5)
- HTR1A (5-hydroxytryptamine receptor 1A)
- KDM8 (lysine demethylase 8 (putative))
- VEGFB (vascular endothelial growth factor B)
- SLC2A10 (solute carrier family 2 member 10)
- XRCC3 (X-ray repair cross complementing 3)
- H2AC14 (H2A clustered histone 14)
- ZFTRAF1 (zinc finger TRAF-type and ring finger containing 1)
- WDR76 (WD repeat domain 76)
- TMEM230 (transmembrane protein 230)
- MEIS2 (Meis homeobox 2)
- C19orf73 (chromosome 19 open reading frame 73)
- HILPDA (hypoxia inducible lipid droplet associated)
- DYNC2H1 (dynein cytoplasmic 2 heavy chain 1)
- SCML2 (Scm polycomb group protein like 2)
- AMT (aminomethyltransferase)
- GNB1L (G protein subunit beta 1 like)
- SNHG3 (small nucleolar RNA host gene 3)
- CFAP44 (cilia and flagella associated protein 44)
- ITGA2 (integrin subunit alpha 2)
- FGL1 (fibrinogen like 1)
- EEF2KMT (eukaryotic elongation factor 2 lysine methyltransferase)
- SLC9A2 (solute carrier family 9 member A2)
- EXO1 (exonuclease 1)
- PC (pyruvate carboxylase)
- OAS3 (2'-5'-oligoadenylate synthetase 3)
- SOAT1 (sterol O-acyltransferase 1)
- CWF19L1 (CWF19 like cell cycle control factor 1)
- PDP1 (pyruvate dehydrogenase phosphatase catalytic subunit 1)
- MATK (megakaryocyte-associated tyrosine kinase)
- HAAO (3-hydroxyanthranilate 3,4-dioxygenase)
- PIN1 (peptidylprolyl cis/trans isomerase, NIMA-interacting 1)
- PROS1 (protein S)
- INO80D (INO80 complex subunit D)
- AGPAT2 (1-acylglycerol-3-phosphate O-acyltransferase 2)
- ZDHHC11 (zDHHC palmitoyltransferase 11)
- RNF123 (ring finger protein 123)
- ZNF573 (zinc finger protein 573)
- TRNAU1AP (tRNA selenocysteine 1 associated protein 1)
- ACADSB (acyl-CoA dehydrogenase short/branched chain)
- MXD3 (MAX dimerization protein 3)
- THEM6 (thioesterase superfamily member 6)
- CRY2 (cryptochrome circadian regulator 2)
- PAQR5 (progestin and adipoQ receptor family member 5)
- ZMYM3 (zinc finger MYM-type containing 3)
- ZNF510 (zinc finger protein 510)
- SSBP3 (single stranded DNA binding protein 3)
- INPPL1 (inositol polyphosphate phosphatase like 1)
- MTSS2 (MTSS I-BAR domain containing 2)
- H2BC4 (H2B clustered histone 4)
- SDC3 (syndecan 3)
- ZNF227 (zinc finger protein 227)
